Set: Methylprednisolone succinate_H4
Species: Homo sapiens
Database: Harmonizome dataset Tahoe Therapeutics Tahoe 100M Perturbation Atlas
Description: Methylprednisolone succinate perturbation in H4 cell line (Tahoe Therapeutics)
Set type: drug perturbation
Association: gene-drug perturbation associations by differential expression of gene following drug perturbation
Measurement: gene expression by RNA-seq

Increased expression (100):
HSP90AB1, COL6A3, HNRNPA2B1, NAMPT, CANX, HSPA5, MAP4K4, EGFR, MDM2, SMAD3, DGKD, HUWE1, PPFIBP1, PABPC1, P4HB, AKAP12, ANKRD17, EEF2, AKAP9, GOLGB1, ATP13A3, CXCL8, FOXJ3, UBA6, MSN,
FAM13A, RARS1, GOLGA4, SHB, PTPN12, SAMD4A, OGA, GLIS3, ELL2, TPM3, PJA2, SNX13, RLIM, TXNIP, HOOK2, NDRG1, EEF1A1, COG5, NFE2L1, RBM39, KMT2C, EEF1G, AP2B1, COPB1, BRD2,
CNOT1, HSPA8, LUC7L2, ACBD3, METTL15, WWTR1, SUCO, YBX1, NPM1, SPRED1, FNDC3B, EIF4B, ANXA2, TAF1D, HELZ, MYH9, EIF4G2, ANXA5, CADM1, COPA, PKM, SLC2A3, LUC7L3, ANKIB1, PPP2R2A,
CTNND1, TLN1, ANKRD28, PTPN14, DYNC1H1, TNIP1, GCC2, PHC3, USP47, SKIC3, HYCC1, TFPI, DAB2, SRP54, DDB1, TFG, LPCAT1, HIVEP2, MARCHF7, PPIP5K2, ARHGAP10, ADAM17, SEC23A, SUPT5H, DDX3Y

Decreased expression (100):
IGFBP3, TMSB10, NALF1, VIM, HLA-B, MT2A, B2M, GAPDH, ZC3HAV1, GRB10, NLGN1, PDE4D, TIMP3, IGFBP5, TGFBI, IGF2, TPT1, FN1, CALD1, ASPH, RPS6, SEMA3A, RPL35A, SDK1, HSP90B1,
TIMP1, CLMP, EGR1, TPM4, HIP1, GNB1, S100A10, PRSS23, S100A6, HLA-A, HIPK2, SEMA5A, NAV1, H3-3B, GARS1, RPS19, CYP1B1, NUCKS1, FTL, IQCJ-SCHIP1, CCND1, ENO2, CBX3, AHNAK, AGAP1,
POFUT4, NAALADL2, ATXN1, PTGS2, ENO1, DHRSX, CUX1, PTPRK, TMED9, HERC4, SERPINE2, HLA-C, PSD3, CHCHD2, ACTG1, SLC14A1, KYNU, PLAUR, ASTN2, MT1X, CD55, VCL, GNAS, HS6ST3, S100A9,
PRH1, LRRFIP1, POTEF, RPL23, BMPR2, TUBB4B, LMNA, FBXO11, CAVIN1, PXDN, EXT1, SLC25A37, NAV3, KCNQ5, SDC4, SMC4, SCMH1, LMAN1, FSTL1, KCNMA1, IL1RAPL1, ITGA1, TMEM158, CDC42BPA, WSB1
